Set: Desmopressin-Acetate
Species: Homo sapiens
Database: Enrichr library LINCS L1000 Chem Pert Consensus Sigs
Set type: genes differentially expressed after treatment with a drug or compound
Resource: https://maayanlab.cloud/sigcom-lincs/#/Download

Up-regulated or higher (248):
ADH1B, AFG2B, ALDH3A2, ALG8, ANXA3, AP1S1, APBB2, APOB, APOE, ARG1, ARHGAP26, ARHGEF3, ARMCX2, ATOX1, AZGP1, B3GNT2, BASP1, BAX, BCL2A1, BCL6, BEX3, BPIFA1, C2CD2, C2CD5, CALCRL,
CAVIN2, CBFB, CCDC6, CCK, CCL20, CCN4, CCND2, CD36, CD82, CDC42, CDK2AP1, CEACAM8, CEMIP, CFB, CHD9, CHSY1, CLEC11A, CLIC5, CLK4, CLNS1A, CNIH1, COX7A1, COX7B, COXFA4, CRK,
CTNNAL1, CXCL1, CXCL12, CXCL13, CYBRD1, DCTPP1, DCUN1D4, DEFA4, DNA2, DTL, EDEM3, EHF, ENC1, ERBB3, ESR1, F12, FABP5, FAM171A1, FAM216A, FAP, FASTKD3, FCN1, FGFR4, FKBP10, FKBP14,
FOXF1, FXYD3, GALNT3, GALNT6, GAS1, GASK1B, GNAI1, GNAS, GNG10, GOLM1, GOT2, GSN, GSTP1, GTF2I, HAL, HBB, HBD, HINT1, HIPK3, HLA-DRA, HP, HSPA14, HSPE1, IFNGR1, IGF1,
IGFBP2, IL1B, IL6ST, ITGA6, ITGAM, ITGB1BP1, KCTD12, KLK10, KLK11, KLK6, KLK7, LCN2, LDB2, LEPR, LGALS3BP, LGALSL, LMAN1, LMO2, LOX, LRP5, LSM5, LSM8, LY96, MAD2L1, MAF,
ME2, MECOM, MEIS1, MMP8, MMP9, MOK, MRPL34, MRPS16, MRPS30, MSLN, MYB, MYCN, NARS2, NAT1, NDC1, NDFIP1, NDUFAB1, NDUFS4, NOP16, NOTCH1, NPM3, NR2F1, NR2F2, NR4A2, NREP,
NRGN, NUSAP1, ORC6, OSBPL8, OSMR, PAK1, PCLAF, PCNA, PCSK6, PDE2A, PDSS1, PELO, PLAC8, PLAU, PLK2, PNO1, POLE3, PPBP, PPID, PRKCB, PRKCQ, PRNP, PRPF4, PRSS21, PSMD5,
PSTPIP2, PTGES, PTGS1, PXDN, QDPR, RAC2, RAD23B, RALA, RCN2, RGS10, RIPOR2, RMI1, RNF144A, RPL26L1, RSF1, S100A12, S100A8, S100A9, SACS, SCARB2, SCNN1A, SCP2, SCYL2, SERPINF1, SH2B3,
SIAH2, SKP2, SLC16A5, SLC25A12, SLC29A2, SLC31A1, SLC44A4, SLC6A15, SLC75A1, SLC9D1, SLPI, SNAI2, SORD, SPON1, SRGN, SRP72, SSR1, ST6GALNAC5, STAT3, STEAP1, SYNGR2, TCEAL9, TCN1, TFPI2, TFRC,
TGFBR2, THAP12, TIGAR, TIMM17A, TIMM9, TLR4, TM2D1, TM2D3, TM6SF1, TMEM33, TNFAIP3, TNFRSF10B, TNNT1, TOR4A, TPM4, TPST2, TXNDC9, TYMS, UQCR11, UQCRFS1, WASHC4, YAP1, YME1L1

Down-regulated or lower (248):
ABCC3, ACTG2, ADA2, ADM, AEBP1, AGR2, AHNAK2, AKAP1, ALDH1L1, ALDH5A1, AMIGO2, ANK2, ANKMY2, ANXA5, APLP2, APOD, APOL1, AQP1, AQP3, ARNT2, ATF3, BAG6, BAMBI, BBX, BCAP31,
BCR, BHLHE41, BMP2, BRD2, CADM1, CAMK2N1, CASP10, CAST, CCN2, CD44, CDC20, CDH1, CDK5RAP3, CDKN2C, CEACAM5, CEACAM7, CELSR2, CFD, CHI3L1, CLU, COCH, COL4A3, COL5A2, COL9A2, COLEC12,
CPE, CRIP1, CRIP2, CRYAB, CSGALNACT1, CSNK1D, CUEDC1, CYP24A1, CYP27B1, DAXX, DCLK1, DDAH1, DDIT3, DHDDS, DKK1, DLC1, DMD, DNAJB2, DPP4, E2F2, EFEMP1, EFHC1, EIF2AK1, EIF3A, ENO2,
ERBB2, EZR, FABP7, FAIM, FBP1, FCGBP, FTH1, GFAP, GGT1, GLDC, GNA15, GPER1, GPM6A, GSDME, GZMB, HILPDA, HMGN3, HOPX, HSPB8, HUWE1, ID4, IDO1, IGF2BP3, IGFBP5, IKZF1,
IL17RB, INHBB, IPO13, IRF1, IRS1, ITGA3, IVNS1ABP, JUND, KCNJ16, KLRK1, KRT19, KRT23, KRT7, KRT8, LBH, LEPROT, LMNA, LMO3, LPCAT1, LY75, MAGEA3, MAMLD1, MAN1C1, MAOB, MAPKAPK2,
MATN2, METRN, MGP, MLEC, MMP1, MMP7, MOXD1, MXI1, MXRA5, MYBL1, MYH11, MYLK, MYOF, NAV2, NCOA2, NDNF, NDRG1, NEBL, NEDD9, NFASC, NFATC3, NFIB, NINL, NKX2-1, NNMT,
NOP53, NPIPB3, NRCAM, NTRK2, NUPR1, PABPC4, PALMD, PAN2, PBX3, PCDH9, PCSK1N, PDCD4, PFKL, PGAP3, PHF1, PLAAT3, PLCE1, PLIN2, PLPP3, PLXNB2, PNKP, PNMA2, POSTN, PPARG, PPP1R3C,
PROM1, PRUNE2, PSCA, PTN, PTPRN2, PUF60, PXDC1, PYGB, RAB29, RBM34, RCAN1, RGCC, RGS16, RHOBTB3, RIPK2, RNF128, ROPN1B, RRAGC, RUBCNL, S100A10, S100A2, SAMD4A, SASH1, SCGB2A2, SCPEP1,
SDC4, SDCBP, SESN1, SETD5, SFRP1, SIDT2, SIRT7, SLC25A1, SLC27A3, SLC2A1, SLC4A4, SLC6A8, SLC7A5, SMARCA2, SMARCC2, SPINK1, SSPN, ST6GALNAC2, STEAP3, STON1, SYNRG, TAGLN, TAX1BP1, TCIM, TES,
TESK1, TIMM17B, TKT, TMBIM6, TMSB15A, TNFRSF21, TPD52, TPSB2, TRIM29, TUBB2A, TUBB2B, TWIST1, TXNIP, USP11, UST, VAT1, VEGFA, WEE1, WLS, ZBTB20, ZFP36L2, ZNF331, ZNF395
